Organism: Homo sapiens
Source: Harmonizome dataset Carcinogenome Chemical Perturbation Carcinogenicity Signatures
Set type: small molecule perturbation
Association: gene-small molecule perturbation associations by differential expression of gene following small molecule perturbation
Measurement: gene expression by L1000 assay

Increased expression (38):
LCN2, CHN1, C2CD2, CIAO3, CHMP6, HERC6, RPL39L, STK10, LOC122526780, PHKG2, AMDHD2, PLS1, NOSIP, P4HTM, ADGRE5, GSTZ1, TATDN2, CCL2, CYCS, ABCC5, NFATC4, FPGS, IKZF1, MLLT11, ARID4B,
EHBP1L1, PGLYRP1, RAB11FIP2, NOL3, CCT2, PFKL, TCFL5, ADAMTS13, PRR15L, POLE2, GUK1, IRGQ, UBE2G2

Decreased expression (28):
- TLR4 (toll like receptor 4)
- OXA1L (OXA1L mitochondrial inner membrane insertase)
- VAT1 (vesicle amine transport 1)
- FGFR4 (fibroblast growth factor receptor 4)
- DNM1L (dynamin 1L)
- PCCB (propionyl-CoA carboxylase subunit beta)
- PLK1 (polo like kinase 1)
- NRIP1 (nuclear receptor interacting protein 1)
- SLC7A5 (solute carrier family 7 member 5)
- GNAS (GNAS complex locus)
- TIMM9 (translocase of inner mitochondrial membrane 9)
- TLCD3A (TLC domain containing 3A)
- HSD17B11 (hydroxysteroid 17-beta dehydrogenase 11)
- THAP11 (THAP domain containing 11)
- MRPS2 (mitochondrial ribosomal protein S2)
- IARS2 (isoleucyl-tRNA synthetase 2, mitochondrial)
- WASHC4 (WASH complex subunit 4)
- ST6GALNAC2 (ST6 N-acetylgalactosaminide alpha-2,6-sialyltransferase 2)
- GOLT1B (golgi transport 1B)
- PKIG (cAMP-dependent protein kinase inhibitor gamma)
- CDC20 (cell division cycle 20)
- COG2 (component of oligomeric golgi complex 2)
- DNAJA3 (DnaJ heat shock protein family (Hsp40) member A3)
- TLE1 (TLE family member 1, transcriptional corepressor)
- TMEM214 (transmembrane protein 214)
- FOCAD (focadhesin)
- TXNDC9 (thioredoxin domain containing 9)
- TPCN1 (two pore segment channel 1)

Set: CRCGN010_HEPG2_24H:N08
vinyl toluene 19.8 um perturbation at 24 h in HEPG2 (Carcinogenome)
